Organism: Homo sapiens
Source: Enrichr library LINCS L1000 Chem Pert Consensus Sigs
Set type: genes differentially expressed after treatment with a drug or compound
Resource: https://maayanlab.cloud/sigcom-lincs/#/Download

Up-regulated or higher (247):
NKX3-1, SLC31A1, TLR4, DMXL1, FSD1, TMEM176B, GCH1, CLDND1, BEX1, CEMIP, S100A8, CHAC1, DPYS, FXYD3, TNS3, HMOX1, RASSF2, AURKB, BACH1, COMP, GTPBP8, PMM2, FBN2, COBLL1, CD99,
ZNF189, MFAP1, CDH2, KRCC1, MTHFD2, ERH, FAP, EVI2A, PXDN, MYL6B, EXT1, SEC23B, TOX, SULT1C2, DDX3Y, SFRP4, DZIP1, EIF1AY, GNG10, TACSTD2, FBXL5, CXCL9, AKR7A2, SIRPA, ACP1,
ADAM9, PLEKHM1, ZFPM2, TPD52L1, MMP12, SRGN, GINS1, PSMD5, BCAM, BET1, UBE2C, GATM, TOP2A, TMPO, SLC2A5, LY96, CDK1, PVALB, DIPK1A, ZCCHC8, TMEM14A, ZDHHC11, ADGRG2, CHI3L1, PFKM,
THBS2, IFI16, DNAJB1, SPTSSA, KDM3A, ALOX5, HMGB2, EGR2, DUSP11, SRP54, RAD51AP1, KIF11, AUTS2, SMCO4, SCD, PSAT1, DDIT4, EFEMP1, CTBS, ZFP36L1, HK2, CALB1, SLC7A7, RGS4, NPY,
PKD2, NUPR1, NOX4, PGD, CTSD, C7, P4HA1, BGN, FRMD4B, TMEM165, NDRG1, ABHD4, LOX, PNMA2, TNFSF4, C1S, TUFT1, TIMP3, CSTA, PLS3, DDR2, ADH5, ATP13A3, SULF1, CREB1,
PPP2R1B, ERBB4, EAPP, MLLT11, GALNT6, KDM5D, KRT13, PAX5, PCNA, AMIGO2, SLC17A3, DACH1, SERPINB2, DPYD, TMEM106C, CSRP2, PAK1IP1, C1R, SLC37A4, ECM1, NISCH, TBL2, NDUFB1, SERP1, ALDH3A2,
TXNRD1, ASNS, RNASE3, FBXO11, NR3C1, FNBP1L, SYNE1, IDH1, GPNMB, SLC7A11, SHMT2, HSPA6, TNFAIP8, SEC24D, F5, PLA1A, AMOTL2, KCNE4, HTRA1, ALDH1A1, DDIT3, HTR2B, P3H2, NCAPD3, HDDC2,
EGFL6, TLE4, CA9, PRG4, SNAP25, SPP1, RRAS2, ANK2, DAAM1, SMS, PKIA, RPS4Y1, PPP1R3C, BASP1, TMEM123, DTL, WEE1, TDO2, IFRD2, PPFIA4, TRIB3, HPN, DCN, MKKS, MSMB,
TNFRSF11B, PHGDH, DPYSL2, HOXB7, FEN1, PTGIS, WASF1, CLU, SEC16A, GALNT12, PITX1, AKR7A3, TMEM176A, POLE3, TRAPPC3, MEIS1, PSG5, BEX4, EMX2, BEX3, ITGBL1, RDH11, XPOT, ITGAM, TIMM9,
PLCB1, AOPEP, STC2, ZHX2, AHNAK2, ALDH3A1, HACD2, PAFAH1B1, PEG10, GBP1, PCP4, DPP4, SYT11, SOCS2, DNAJC9, RIN2, CCNB1IP1, MEIS2, CCN3, USP9Y, LTA4H, SNX7

Down-regulated or lower (242):
LSR, YWHAB, SPATA2L, UGT2B28, LEFTY1, PUF60, IGFBP1, MAN1C1, CRABP1, HOMER1, NCAN, TFPI, TRPA1, STEAP1, MXRA8, LTBP3, DHRS9, MAGEA6, GPM6B, ITIH5, PID1, EMP3, CSPG5, ARPC1B, GDE1,
EMP2, RARRES1, HSPA8, GRB7, MALL, SCGB1A1, TBX3, ARL4A, HMGA1, PLK1, CA4, NES, FCGBP, CD209, CCL20, ZG16, MT1F, EDNRB, TGFBI, SHLD2, EEF1A2, TRPS1, RBMS1, ZNF331, MT1M,
GRB14, ZFP36L2, TNC, ITM2C, CEACAM7, SOX9, CKB, CLCA1, CD93, APOE, PGF, RUBCNL, TSPAN3, COL4A2, CHGB, CCN2, CXCL14, RRAD, AGRN, L1TD1, NCAM1, CD14, HMG20B, TSPAN4, SCUBE2,
NR3C2, SMTN, GNAI2, CLCA4, SMAD3, NT5E, IGFBP4, REG3A, PLIN3, EIF3G, KRT19, SCGB2A2, HSD17B2, NUDC, INHBB, C3, EPCAM, LAMC2, KYNU, CLDN5, GUCA2A, NFIB, SERPINA3, TFAP2C, AREG,
OLFM4, MT1E, DAXX, NDN, PROM1, CXCL2, TGFB1, CST6, MCAM, MT1X, ITGB3, FXYD5, NPTX2, WFDC1, SPRY4, AQP3, LITAF, SASH1, TICAM1, GPRC5B, AMDHD2, EDN3, BRD2, CTSC, SKAP2,
INPP5A, FABP7, CD7, DUOX2, ISYNA1, DLD, TCF25, STAT3, TOX3, EIF4G1, FZD5, RUNX3, SLC26A3, ACSL5, STC1, EIF2S3, SPA17, COL21A1, AQP1, MAPK13, MUC2, LPL, CRK, RNASET2, STARD13,
TMEM131, TTYH1, A2M, COL18A1, CYBA, CASP10, LEPROT, RCAN1, CXCL8, AKAP12, CHN1, SELENOP, DLK1, SCGB1D2, CLTB, TSC22D1, OXA1L, PLXND1, TXNDC9, JCHAIN, MAN1A1, ITGA6, TSPAN13, CNPY3, KRT20,
SLC26A2, GPA33, CXCL3, BAG6, PRKCB, PFKL, ASPH, UBE2S, SYNM, COL9A3, TENT5A, RGS5, DIRAS3, TGFBR3, CDC20, FERMT2, RAB21, GPC4, MT1HL1, DNMT3B, EPHB2, SMYD2, CRIP2, CHPT1, MYCL,
WBP1L, KLF6, CA2, MAGEA3, CXCL1, STK10, ISG15, STUB1, EIF5A, DDX3X, NELL2, CXCL5, POLR3G, CLDN8, SERPINF1, RBM47, CXADR, POLG2, SNTB2, INPP4A, GAS6, SPTBN1, IL7R, NCOR2, MT1G,
LGALS1, CCL5, SATB2, CSGALNACT1, EPS8, SDC2, CD59, CDH1, GAL, EVA1B, ABCG2, FOXC1, SMC1A, USP7, LAPTM4B, FBXL12, PRKCH

Gene set: MK-2461
